CCDC121
Homo sapiens, Harmonizome dataset LINCS L1000 CMAP CRISPR Knockout Consensus Signatures

coiled-coil domain containing 121.  (NCBI Entrez Gene Database, 79635)

Link: https://ncbi.nlm.nih.gov/gene/79635
Set type: gene perturbation
Association: gene-gene associations by differential expression of gene A following perturbation of gene B
Measurement: gene expression by L1000 assay

Increased expression (249):
CHAC1, MAP7, EEF1A2, METRN, STXBP2, PLAAT3, HSPB8, NUDT9, CXCL14, TFF1, PXDN, PLK1, TNNC1, TNNT1, CRIP1, CRYAB, HOXC6, RET, ACTA1, TFF3, ATP8B1, GSTP1, FABP5, ENPP2, ENPP1,
APOD, MYL1, STC2, SLC38A1, SPINK2, CKM, TTN, TMSB15A, ZNF721, CGA, ZNF160, CFD, IMPA2, CRABP1, MYBPC1, FABP4, TNNI1, MYL2, GOLGA8H, SEMA3B, REEP1, MB, KLHL41, ADIRF, CACNA2D2,
TENT5A, GJA1, CRCT1, NNMT, ADGRG2, FBXW12, YWHAE, MFAP2, PLXND1, TSPAN13, CDKN1C, AMOTL2, MYL6B, IGFBP6, NPY, MID1IP1, TECR, MYL11, SLN, ASS1, FBXO2, TNNI2, KCNE4, PYCARD, DOCK9,
ABLIM1, KAZN, AK1, BMP2, DPYSL2, ERG, LIMCH1, ANXA3, PRDX2, RHOF, TFF2, LPCAT1, PLCXD1, CEACAM5, GULP1, AKAP8, BGN, EPS8L2, TNNC2, CPT1A, LSM5, SLC1A1, TCTA, IFI27, CDCA4,
ZNF611, DNAJA3, HAUS2, EPB41L3, NPIPB3, DDR2, COL2A1, CD36, ISYNA1, GAL, EIF1AY, SST, SNHG14, HACD2, SPINT2, MTCL1, HMGN3, LDOC1, ACTC1, ID3, LYZ, METTL9, PIEZO2, FGFR1, RAB8A,
GPX3, ECM1, TPM3, CCNA2, ELANE, PRR11, OASL, COX7A1, APLP1, POLR1B, MAPT, NAT1, BSG, ACSL1, CSRP3, SYBU, MYRF, HSPB1, AURKB, RABAC1, ESR1, TTC39A, IFIT3, PNISR, NDUFAF3,
PRSS3, CYP3A5, PAPSS2, PDGFD, MYOT, FHL1, EEIG1, SMARCC2, WDTC1, RPS27L, ALDH1A1, CA3, RGS5, PGF, IL17B, ITPR3, SCGN, SIRT3, ABCC1, TG, PHACTR2, CA2, PLPP2, ATP5F1D, PDZK1,
KBTBD11, CCDC86, MYO5C, TNNT3, ATP8A1, CPNE1, PDLIM5, P3H2, GDF15, CCP110, ISG15, SGCG, BST2, RETREG1, MYB, ENTREP1, CTNND1, DSG1, SCAMP4, AZGP1, MGP, ATP2A3, RFTN1, ID1, ENO3,
TPPP3, COL9A3, PTPRE, POLR3K, MGLL, UBB, SNRNP25, ZBTB20, NEFM, NOTCH2NLA, SKIC2, XAB2, DHCR24, CCND3, SASH1, USP13, RASSF2, CD79B, GTF3C1, USH1C, EPHA2, SCAND1, PTPRN2, PKD1P1, HNRNPD,
BCL2L1, RAPGEF5, DKK1, RUFY3, CAND2, PIM1, CDA, CTBP2, ETS2, AFF1, CBX1, RNASE1, DSG3, FMOD, LTBP4, SCGB2A1, ANXA5, MYH3, DNTT, CALCA, GOLGA8A, PPDPF, ELOB, TUBG1

Decreased expression (249):
RNF167, CCL20, PRAME, MMP7, TRIB2, HERPUD1, KRT5, KYNU, PLCB1, S100A2, PRKACB, GRB7, LTF, SSBP2, HLA-DQA1, BAMBI, CYP1B1, COPS7A, PLAT, TMEM158, CAST, MSMB, OLFM4, DNAJB9, PSMD3,
LPAR6, SERPINF1, EIF5, SHOX2, CTSK, NIBAN1, CAMK2N1, SPARC, TSC22D1, ACSL3, VTCN1, GSAP, SRC, SEMA3C, ZIC1, MEIS2, GPM6B, GCLC, SPRED2, SLC5A6, TRAPPC3, GPR65, TACSTD2, ANPEP, ALOX5,
APOC1, C1S, WDR7, KIFAP3, PGAP3, BHLHE41, CNN3, IGFBP5, CSTA, MREG, LCN2, KMO, ATXN1, ENTPD1, CD48, TXLNA, DUSP2, CLMN, EHF, CD86, EPS8, PTPN4, LINC00623, KRT6A, LOXL1,
RARRES1, MMP9, DKK3, TNC, SVIL, SNCA, PHACTR1, CEL, PEA15, PDGFC, SPON1, GYPC, AKT3, DMXL1, COL4A5, RORA, NRN1, SNX10, UCHL1, CCL5, QPCT, BCL2A1, FAM171A1, H2AC8, TAGLN2,
APOBEC3B, DIPK1A, ACP5, ZNF277, EYA2, CCND2, TNFSF10, SLC30A5, FHOD3, YPEL5, ATP2C1, ACP3, RNF144A, SLC15A2, PRKCA, GPI, KRT13, C1orf115, PKIG, SPART, MMP12, AQP9, KLRB1, ENO2, APOBEC3G,
SOCS5, C1R, PRKD3, DEFB1, RUBCNL, PIK3R1, APOC2, GSDMB, JCHAIN, PPP3CB, H2AC25, CDK14, UGGT1, NR2F1, MEIS1, RGS20, SLC22A4, RNFT2, CSPG5, FOSL2, S100A9, CPA3, DRC9, GANAB, ADORA2B,
FBXO11, STK38L, IVNS1ABP, EXTL2, GPNMB, CNIH3, WDR41, ROCK2, IGSF6, FAM8A1, RNASE6, TNFAIP3, CLEC4A, CCDC88A, MLF2, ZNF410, LRIF1, DENND2B, LAMB3, IL2RB, KRT15, ATF3, PHTF2, CP, RAD23B,
BCHE, LYST, S100B, SIDT1, MYCL, IL1RN, GSDME, CXCL13, M6PR, TAPBP, ALDH1A3, GABRP, PSMD4, DACH1, TSPAN7, NGRN, GCFC2, FCER1A, PRMT1, CLDN8, UGP2, FGR, RGS1, VAMP7, TLK1,
TLR1, TNFRSF17, PLBD1, FERMT2, ST6GAL1, RASGRP1, PSMB4, FTH1, CST7, IDO1, KRT19, SRPX, FERRY3, GLUL, PTPRO, IL1RAP, CYBB, CYFIP1, AGO3, IFI16, PHB2, ELOVL2, HSD11B1, POU2AF1, TUBB2A,
MYO5A, NAMPT, MAP3K8, BTG2, DYNLT1, FCGR2B, HLA-DOB, PLPPR1, VCAN, EIF3I, VPS45, GPR18, PLOD2, ASAP2, KCNN4, ZBTB10, MMP10, ACTN1, ITCH, SFN, EDEM3, EIF5A, NBAS, A2M
